Organism: Rattus norvegicus
Source: Enrichr library DrugMatrix
Set type: genes differentially expressed in rat or human cells and tissues after a compound
Resource: https://ntp.niehs.nih.gov/drugmatrix/

Up-regulated or higher (305):
Acta2, Adora3, Adss2, Akr1a1, Akt2, Alas2, Alox15, Alpk3, Als2cl, Amfr, Anapc2, Ankrd13c, Arap1, Arhgap18, Arhgap45, Arhgdib, Arhgef3, Arl2bp, Arrb2, Asic3, Atosb, Atp5mc3, Atp6ap2, Atp6v1a, Baat,
Banf1, Bcas2, Bnip3l, Bpgm, Btf3, Bzw1, C17h6orf62-ps1, C1qbp, Capn15, Cavin2, Cbln2, Ccl6, Ccni, Cd1d1, Cd36, Cdc25b, Cdc50a, Cdv3l1, Cert1, Chchd3, Chst12, Chtopl1, Clta, Cltc, Col2a1,
Col6a3, Cotl1, Cpeb4, Ctla2a, Cxcl12, Dapk1, Dclre1a, Ddx21, Dhrs1, Diaph1, Dohh, Dot1l, Dstn, Dusp11, Dusp2, Dync1i2, Eef1b2, Eif4g2, Eif5, Emb, Endod1, Esam, Etnk1, Ewsr1, Exoc3l4,
F5, Faap24, Fam111a, Fam117a, Fam120a, Fam76a, Fam98c, Fbxl5, Fbxo22, Fermt3, Fgl2, Fhl1, Flna, Fnbp4, Fth1, G3bp2, G6pd, Gas2l1, Gatad1, Gbe1, Ggh, Ghdc, Glod5, Glrx3, Glul,
Gmfg, Gp5, Gpnmb, Gripap1, Gsta2, Gucy1a1, Gusb, Hemgn, HIAT1, Hipk1, Hmbs, Hmga2, Hmgb1, Hnrnpa1, Hnrnpk, Hnrnpm, Hp1bp3, Hrg, Hspa5, Hypk, Ibsp, Ifit1, Ifngr1, Ifrd1, Il16,
Impact, Inhbe, Inpp5b, Inpp5f, Ip6k1, Irak1, Isca1, Itgb1, Itm2c, Ivns1abp, Jchain, Kcna2, Kcnab1, Kcnk6, Khk, Lcp2, Ldha, Ldhal1, Lgals3bp, Lgalsl, Lig4, Lilrb4, LOC120101643, LOC120102456, LOC690109,
Lrba, Lrrfip1, Luc7l2, Lyl1, Lyz2, Macroh2a1, Mag, Map4k2, Marchf6, Memo1, Mgat3, Mki67, Mkrn1, Mmp2, Mpp1, Mrfap1, Mrps5, Myh9, Ncln, Nedd4, Nfe2, Nisch, Nme2, Nptn, Nptxr,
Npy, Nudt4, Ogt, Orai1, Os9, Ostf1, P2rx1, Pabir1, Pdlim1, Pecr, Pgam1, Pklr, Pla1a, Plac8, Plbd1, Sag, Pon2, Popdc2, Ppp4r3a, Prdx2, Prf1, Prpf38b, Prph, Prps1, Prr13,
Prr14, Psmb4, Ptcd3, Ptpn11, Ptpn18, Pts, Rab27a, Rab29, Rad23b, Ran, Ranbp9, Rapsn, Rasa3, Rb1, Rbbp6, Rbm18, Rbm3, Rbm39, Rbpms2, Resf1, Rnf10, Rpia, Rpl23, Rpl35a, Rpl6,
Rps17, Rps3a, Rps7-ps20, Rps8, Rsad2, Rsl1d1, Scamp2, Scn4a, Sdcbp, Sdhb, Selenof, Selp, Septin2, Septin5, Serbp1, Sert1, Sike1, Skap2, Slain2, Slc30a9, Slc40a1, Slc6a18, Smad5, Smap2, Snrnp200,
Snw1, Snx5, Sod2, Spag9, Spc24, Spcs3, Sptbn1, Src, Srsf11, Stard7, Stk10, Strip1, Sypl1, Tacr1, Tagln2, Taldo1, Tarbp2, Tceal8, Tcp1, Tgoln2, Timm23, Timm8a1, Tln1, Tmcc2, Tmed2,
Tmed7, Tmed9, Tmem50a, Tnc, Tpm2, Tpm4, Tpt1, Trappc13, Ttc7b, Ttyh3, Ube2b, Ubl3, Uhrf2, Uqcrh, Vdac3, Vps51, Vwf, Wdr1, Wdr13, Wsb2, Xpo1, Xpo7, Ybx1, Ybx3, Zc3h15-ps3,
Zfand6, Zfc3h1, Zfp36l2, Zfp638, Zup1

Down-regulated or lower (295):
Minpp1, Ncaph2, Dctpp1, Psmc4, Arl5c, Exosc7, Pop7, Nlgn2, Ap1s2, Bri3, Igfbp5, Rpl21, Arrdc1, Anp32e, Erp29, Aif1, Ucp2, Rnf114, H2az2, Tor1aip1, Ctbp1, Cdc42, Tuba1b, Clk4, Ptp4a3,
Lamtor2, Hprt1, Msrb1, Psme1, Rps15, Ndufb5, Cyp51, Lsm8, Kel, Puf60, Cyb5a, H2ax, Il10rb, Desi2, Acyp1, Rnasel, Cggbp1, Coro1b, Rock2, Cyb561a3, Tollip, Cd53, Glcci1, Use1, Cox7a2l,
Sft2d1, Rpsa, Mrps12, Arf5, Cpne3, Dpp4, Sparc, Cd74, Pot1, Timm13, Tnrc6b, Copb2, Ccna2, Pglyrp1, Add3, Phb2, Dut, Pgls, Hck, Paf1, Sar1b, Brd9, Psme2, Pth2r, Rps19,
Pycard, Prmt9, Tyrobp, C1qc, Atp5pb, Uxt, Csde1, Fcna, Ptprj, Ubqln4, Samm50, Rpl12, Stmn1, Cbx5, Prc1, Lig1, Dus1l, Carhsp1, Ints14, Trappc1, Myc, Rnps1, Pkib, Bloc1s2, Psmb10,
Babam2, Ppa1, Srsf5, Nap1l4, Hspe1, Psmb7, Incenp, Kcnn4, Cox5a, Eef2, Pnrc2, Swsap1, Mrps24, C1qb, Micos10, Adprs, RGD1561181, Creg1, Vim, Tmem14c, Ndufb10, Lcp1, Tsc22d4, Ddx6, Mxd3,
Apeh, S100a4, Psmd11, Tubb4b, Psma1, Snx3, Pcbp1, Rps10, Ldhb, Eif2s1, Ca2, Rfc3, Ckap5, Pcna, Sod1, Eif5b-ps1, Lamtor1, Bst1, Mgst1, Mrpl28, Wdr83os, Cmtm7, Tmem256, Cnot8, Snrpb,
Cdca8, Alad, Calm2, Mrpl45, Limd2, Rpl32, Pole4, Ndufa5, Ndufb11, Wbp1l, Bola3, Cope, Psma6, Kntc1, Bsg, Atp2b1, Lsp1, Cycs, Fcnb, Tmpo, Anxa1, Hdac1, Morc3, Cma1, Ptafr,
Ebf1, Babam1, Psmb3, Fcmr, Calm3, Sertad2, Grk2, Rnaset2, Nsa2, Acsl4, Cenpt, Tprg1l, Anapc15, Abcb10, Gga3, Rack1, Tob2, Usp1, Dhrs11, Eif4e2, Slc7a9, Tubb5, Ppp1r18, Zfp469, Fmnl3,
Ypel3, Eif2d, Pnp, RBMXRT, Mrpl42, Ppp1ca, Polr2i, Fbxo7, Sub1, Ssna1, C1h11orf58, Kifc1, Prdx1, Vdac2, Prdx4, Rnf7, Atp5f1d, Tmem176a, Lime1, Txnip, Gatad2b, Dennd5a, Nedd8, Gle1, Atp6v1c1,
Hmgb2, Polr2g, Rpl10, Fam89b, Nploc4, Rps20, Actl6a, Lzts2, Trim27, Dynll1, Cdc45, Osbpl9, Asns, Hmgn3, Irf7, Chmp6, Kgd4, Anapc11, LOC641523, Runx1, Bola1, Stmp1, Cops4, Pilrb2l2, Atp5po,
Selenow, Ppp1cb, Chd3, Mrps23, Rps11, Mdc1, Cox7b, Cxxc5, Npm1, Brpf1, Ddx24, Mbd3, Trim28, Urod, Cd37, Cdk1, RGD1564906, Ctdsp1, Prg2, Stk38, Snrpel1, Nudt16l1, Wipf1, Atp5mc2, Sae1,
Mybl2, Fn3k, Dnajc9, Lamp1, Cdkn3, Nucks1, Rpl10a, Gda, Rec114, Ctsh, Ap2m1, Nme1, Ifrd2, Prr3, Rpl39, Tbca, Btg2, Tcf19, Trir, Nop53

Gene set: Vincristine-0.05 mg/kg in Saline-Rat-Bone marrow-1d
